# LJP008 HCC515 24H-(+)-JQ1-0.12

Organism: Homo sapiens
Source: Enrichr library LINCS L1000 Chem Pert
Set type: genes differentially expressed after treatment with a drug or compound
Resource: https://clue.io/

Up-regulated or higher (86):
POLD4, PTGDS, SQSTM1, FTH1, FUCA1, HK1, GALC, CTSB, PRDX1, SCAND1, ADD3, VNN1, USP9X, SERPINB1, C6orf62, MXRA7, TOB1, BNIP3L, TUBA1A, PRNP, SUN1, SAT1, SEL1L3, LMNA, ATP5IF1,
DEGS1, H2BC21, TXNRD1, APCS, CDH1, TMEM50A, STXBP1, CIRBP, MAP1LC3B, SOD1, RGS4, CPNE3, RHOA, RPS4Y1, RAB4A, NEU1, CXADR, HACD2, PCM1, SGPP1, DDX3Y, NEBL, GSN, ITGAV, PCDH9,
NPC2, ZSCAN18, ATP2B1, BEX1, DEFB1, FHL1, AKR1C3, RTN3, H2AC6, DNAJC6, FKBP1B, CREG1, ADIRF, H2BC4, AKR1C1, YPEL5, DUSP10, PPP3CA, TPST2, DDX5, TM4SF20, EFNB2, H2BC5, OAT, YWHAZ,
H1-2, ALDH2, PAPSS1, CLGN, LTA4H, FAM50A, APLP2, HSD17B4, OGA, H2BC9, PRAF2

Down-regulated or lower (105):
- AEBP1 (AE binding protein 1)
- AGR2 (anterior gradient 2, protein disulphide isomerase family member)
- APOBEC3B (apolipoprotein B mRNA editing enzyme catalytic subunit 3B)
- ARHGDIA (Rho GDP dissociation inhibitor alpha)
- AUTS2 (activator of transcription and developmental regulator AUTS2)
- AZGP1 (alpha-2-glycoprotein 1, zinc-binding)
- BST2 (bone marrow stromal cell antigen 2)
- C7 (complement C7)
- CALM3 (calmodulin 3)
- CASP7 (caspase 7)
- CCNA2 (cyclin A2)
- CDH3 (cadherin 3)
- CEACAM5 (CEA cell adhesion molecule 5)
- CEACAM6 (CEA cell adhesion molecule 6)
- COL4A2 (collagen type IV alpha 2 chain)
- COL8A2 (collagen type VIII alpha 2 chain)
- CRABP1 (cellular retinoic acid binding protein 1)
- CXCL12 (C-X-C motif chemokine ligand 12)
- CXCL14 (C-X-C motif chemokine ligand 14)
- DNAJA3 (DnaJ heat shock protein family (Hsp40) member A3)
- DTL (denticleless E3 ubiquitin protein ligase adapter)
- DTX4 (deltex E3 ubiquitin ligase 4)
- ECH1 (enoyl-CoA hydratase 1)
- EGFR (epidermal growth factor receptor)
- FBL (fibrillarin rRNA 2'-O-methyltransferase)
- FCMR (Fc mu receptor)
- FEN1 (flap structure-specific endonuclease 1)
- FGFR1 (fibroblast growth factor receptor 1)
- FLRT2 (fibronectin leucine rich transmembrane protein 2)
- FOSL1 (FOS like 1, AP-1 transcription factor subunit)
- GALNT12 (polypeptide N-acetylgalactosaminyltransferase 12)
- GBP1 (guanylate binding protein 1)
- GEMIN4 (gem nuclear organelle associated protein 4)
- GINS1 (GINS complex subunit 1)
- HBB (hemoglobin subunit beta)
- HK2 (hexokinase 2)
- HOPX (HOP homeobox)
- HOXB7 (homeobox B7)
- HPGD (15-hydroxyprostaglandin dehydrogenase)
- IFI16 (interferon gamma inducible protein 16)
- IGF1 (insulin like growth factor 1)
- IGFBP3 (insulin like growth factor binding protein 3)
- IGFBP4 (insulin like growth factor binding protein 4)
- IGHM (immunoglobulin heavy constant mu)
- IGL (immunoglobulin lambda locus)
- IMPA2 (inositol monophosphatase 2)
- JCHAIN (joining chain of multimeric IgA and IgM)
- KAZN (kazrin, periplakin interacting protein)
- KIF14 (kinesin family member 14)
- KRT17 (keratin 17)
- LEF1 (lymphoid enhancer binding factor 1)
- LMNB1 (lamin B1)
- LOX (lysyl oxidase)
- LTF (lactotransferrin)
- LY6E (lymphocyte antigen 6 family member E)
- MAL (mal, T cell differentiation protein (MAL blood group))
- MCM2 (minichromosome maintenance complex component 2)
- MCM3 (minichromosome maintenance complex component 3)
- MCM6 (minichromosome maintenance complex component 6)
- MELK (maternal embryonic leucine zipper kinase)
- MTHFD1 (methylenetetrahydrofolate dehydrogenase, cyclohydrolase and formyltetrahydrofolate synthetase 1)
- MYC (MYC proto-oncogene, bHLH transcription factor)
- NAMPT (nicotinamide phosphoribosyltransferase)
- NDRG2 (NDRG family member 2)
- NIBAN1 (niban apoptosis regulator 1)
- NMI (N-myc and STAT interactor)
- NREP (neuronal regeneration related protein)
- OLFML3 (olfactomedin like 3)
- P3H2 (prolyl 3-hydroxylase 2)
- PCLAF (PCNA clamp associated factor)
- PLAC8 (placenta associated 8)
- PLBD1 (phospholipase B domain containing 1)
- PLK1 (polo like kinase 1)
- POLE2 (DNA polymerase epsilon 2, accessory subunit)
- POLR3K (RNA polymerase III subunit K)
- PPIF (peptidylprolyl isomerase F)
- PROM1 (prominin 1)
- PYCR1 (pyrroline-5-carboxylate reductase 1)
- RAB20 (RAB20, member RAS oncogene family)
- RAB25 (RAB25, member RAS oncogene family)
- RFC3 (replication factor C subunit 3)
- RGS2 (regulator of G protein signaling 2)
- RHOBTB3 (Rho related BTB domain containing 3)
- RRM2 (ribonucleotide reductase regulatory subunit M2)
- S100A12 (S100 calcium binding protein A12)
- S100A9 (S100 calcium binding protein A9)
- S100P (S100 calcium binding protein P)
- SERPINB2 (serpin family B member 2)
- SOWAHC (sosondowah ankyrin repeat domain family member C)
- SPARC (secreted protein acidic and cysteine rich)
- SPARCL1 (SPARC like 1)
- STAR (steroidogenic acute regulatory protein)
- STEAP1 (STEAP family member 1)
- TACSTD2 (tumor associated calcium signal transducer 2)
- TMEM97 (transmembrane protein 97)
- TNFAIP6 (TNF alpha induced protein 6)
- TOP2A (DNA topoisomerase II alpha)
- TPM4 (tropomyosin 4)
- TSPAN8 (tetraspanin 8)
- VCAN (versican)
- WNT5A (Wnt family member 5A)
- YWHAE (tyrosine 3-monooxygenase/tryptophan 5-monooxygenase activation protein epsilon)
- ZFP36L1 (ZFP36 like 1 zinc finger CCCH-type)
- ZNF232 (zinc finger protein 232)
- ZWINT (ZW10 interacting kinetochore protein)
